Organism: Mus musculus
Source: Enrichr library SysMyo Muscle Gene Sets
Set type: genes differentially expressed in disease samples or models against controls
Resource: http://sys-myo.rhcloud.com/

Up-regulated or higher (15):
Coro1a Scd1 Ifrd1 Kcnmb1 Cfd Ucp2 Tnni1 Map3k20 Csrp3 Fxyd3 Ankrd1 Mtx2 Plcb2 Kcna4 Cd74

Set: MGS97 Murine EDL kyBackground v WildType PMID 15036332
Study: PMID:15036332
